# Ponatinib_SW 1271

Organism: Homo sapiens
Source: Harmonizome dataset Tahoe Therapeutics Tahoe 100M Perturbation Atlas
Set type: drug perturbation
Association: gene-drug perturbation associations by differential expression of gene following drug perturbation
Measurement: gene expression by RNA-seq

Ponatinib perturbation in SW 1271 cell line (Tahoe Therapeutics)

Increased expression (100):
TPT1, GAPDH, PABPC1, ANKRD11, EIF2S2, IGF2, B2M, SMYD3, LRRFIP1, VIM, POTEF, RHOBTB3, ZBTB20, RPL26, WWOX, BICD1, DST, N4BP2L2, RPL35A, RPS3, MTHFD1L, RNF213, ATXN1, RORA, HMGA2,
DOCK9, IMMP2L, KCNMA1, SPTBN1, RPS13, CCDC88A, PCCA, ATM, LPP, ERC1, ZMYND8, TNRC6B, ZC3HAV1, ENO1, PTMA, AKAP9, RPL37A, RPS8, PURA, TRIM56, LMO7, RAD51B, FLNA, TPI1, MPRIP,
DYNC2H1, TTC17, AGAP1, CCDC91, SEPTIN9, PRSS23, HLA-B, MAP2K5, JAK1, UTRN, BPTF, SCAPER, RPS29, SET, ARHGAP12, NCOR1, CEP250, PODXL, MYO9B, HERC4, SRPK2, CELF1, ENO2, UVRAG, RPL23,
ANKS1A, IGFBP3, TRMT11, VPS53, ELF2, PARD3B, SLC38A2, SVIL, P4HB, PRKCA, WARS1, SYNJ2, DPYD, FARS2, LMNA, RPL36, RIMS2, RBM6, SCAMP1, NPAS2, RPS25, PDE4D, AHNAK2, APBB2, CANX

Decreased expression (100):
HSP90AA1, ERRFI1, CD44, BIRC3, ANKRD28, FNDC3B, NEDD4, JMJD1C, OSMR, ELL2, NCEH1, YBX3, BIRC6, LOC112694756, MAPKAP1, ECT2, STRN3, ANLN, PALM2AKAP2, DSCAM, TRIO, SNX14, USP12, YWHAZ, ATP13A3,
RPL4, NAMPT, APLP2, NEDD4L, COPB1, FMNL2, GLS2, ZC3H11A, CRIM1, TGFBR2, BHLHE40, EGR1, ABL2, BIRC2, IQGAP1, AP2B1, GBE1, MIS18BP1, YAP1, TM9SF3, PITPNC1, NIPBL, IER3, PNRC1, ETS1,
PDGFA, REV3L, HDLBP, STAT1, SDC4, TM4SF1, TAF1D, CRY1, PCNX4, GPRC5A, CBL, CEP95, MAP3K20, PHLDB2, SNRNP200, DGKD, NUP98, SEMA3C, OXSR1, HSPA5, NABP1, BSG, SOD2, SLC2A3, RAB1A,
ITGB1, COPA, CUL3, KIAA1328, HILPDA, VMP1, PBX3, GAS2L3, NFKBIZ, MAP3K5, ASPH, POLR2A, KLF7, WDR45B, KMT2A, CDK5RAP2, AKAP8L, AKT3, HBP1, SAFB, NFE2L2, CEP290, NAV2, CXCL8, WBP11
